Gene list: ZFAND3
Organism: Homo sapiens
Source: Harmonizome dataset CM4AI KOLF21J CRISPRi Gene Perturbation Atlas
Set type: gene perturbation
Association: gene-gene perturbation associations by differential expression of gene A following perturbation of gene B
Measurement: gene expression by RNA-seq
zinc finger, AN1-type domain 3.  (NCBI Entrez Gene Database, 60685)

Increased expression (238):
ZACN, RAX, HES7, LRRC14B, OR2AG2, CCL5, GJB3, UCP3, FOXR1, MTTP, ADRB2, FABP1, BTC, SELPLG, SLC6A2, SLC26A1, KNG1, LRRTM2, SPAM1, PLIN4, NANOS2, TNFRSF6B, CSTL1, ESX1, TMC8,
ATP1A4, CYP27B1, C2orf78, SLC22A9, FAM9B, ADAMTS18, CD33, GPD1, TRPC5OS, FAM216B, SLC44A4, OLIG1, LRG1, GCKR, BAAT, CACNG1, GNAT1, LCN15, CRIP1, TCP11, GPRC5A, ENPP3, SPMAP1, CPHXL2, SLC7A13,
PANK4, RHCG, DUSP9, TREX2, OR52E5, CMKLR1, SPATA22, CBLIF, SPATA46, CFAP97D1, CSNK2A2IP, FAM240C, WASL-DT, SPMIP3, C17orf113, CCDC194, TMEM238L, TENT5D, CATSPERZ, IMPG1, WNT9B, CLDN5, TUBA3E, WDR38, PTPRB,
SLC35D3, ATP13A4, TAS2R38, FAM153A, KLHL35, NXPE4, EDAR, FAM43A, PNPLA1, STARD6, RUNX3, CXCL17, ANXA10, FCGR2A, CLIP4, COXFA4, BBS5, PIGZ, BOLL, RGS11, EDN3, SUPT20HL1, GCGR, RGSL1, GP2,
SV2C, LYG1, NMBR, ZNF703, CEACAM16, SMIM22, CABP7, RPA4, EBF3, CCDC159, TMEM132E, TCEA3, GPR62, KCNS1, PRSS33, PDCD1LG2, PCDH12, GRIN3B, SLC45A1, RAX2, C7orf33, TH, EGR2, MAB21L1, CLEC4D,
IGIP, LRRIQ3, BPIFB4, WFDC1, SIGLEC11, FAM177B, TREH, NPBWR1, KLK5, TTC36, CARD9, ABCA13, LAMB3, POU3F2, DCSTAMP, MMP3, KLK13, PATE3, LRRC24, GCM1, GCM2, IL10RA, NPM2, GOLGA8T, GLMP,
CCDC170, C5AR2, LAMB4, PDCD1, ACSM4, LCNL1, ABHD1, KLHDC1, MMP13, PCDHAC1, ANKRD31, C11orf42, SERPINB3, TBC1D21, SLC16A6, DAZL, TMEM74B, GDF3, SEPTIN1, CACNA1C, MFN1, NBN, TAPBPL, CENPW, DYNC1I1,
DNAJA1, RANBP6, KAT14, SCAMP4, GVQW3, GPR171, TMEM204, GPR162, PAPOLB, ADAM21, SFXN4, TBX6, TTLL10, PNPLA2, DRC4, ADH5, MPLKIP, WRAP53, HMCN1, RABEPK, CLIC5, MAN2B2, PDCD5, MRPL12, PRTFDC1,
SCNN1D, SLC1A5, SANBR, NPIPB13, E2F7, NIP7, FTH1, APIP, EMG1, MFSD8, H1-5, ZC2HC1C, ATP5ME, TBCD, TMEM221, CCDC85B, CD2AP, GGCX, NUDT9, TXNRD3, NME1, DIPK2A, SPARC, PFDN2, COX7C,
LYPD6B, HNRNPA0, AGPAT1, ZDHHC22, CUL5, UPF3B, TEX15, TEX22, AK5, TSPAN3, TIMP1, GUCA1A, FKBP6

Decreased expression (132):
KCNH2 TIRAP ARL11 MMP26 RWDD2B SMIM18 KCNJ11 MEI1 ASB6 TRIM39 SPX TBXAS1 GPSM3 KPNA2 MRO ASPG GYPB NAGS ETV7 IGSF22 NT5E TNFSF9 NPIPA8 AADACL3 MARCHF10
GBP6 BNC1 SPI1 ADPRH S1PR1 SP140 ACTA1 LOC107986837 PCDHB13 PDE6G RXFP1 CNTNAP4 OR10A2 CFAP144 MDGA1 BCAS1 TEX19 PLD6 PLAC8 UFSP1 OR4D1 TEKT3 CEP97 POU2F1 ZFAND3
CEP112 ZFPL1 CSDE1 ZBED8 MRPL50 TLL2 UFC1 CUTA UTRN ZBED3 RNF135 NINL HTR7 SRXN1 MAP2K2 MOB4 OSBPL5 SNX11 CRYAB GNB2 STX1A SAP25 MACROD2 PJVK ARF4
SYCP1 SLC16A13 APOBEC2 ABCB4 BEST1 RLIM TRIM23 REEP1 SLC14A1 SUV39H1 SLC25A36 WRAP73 VPS37C NTM PELI3 SQSTM1 ANKZF1 ACSF3 ZNF419 NGFR SLC33A2 ACOT11 ARB2A SEMA3A SCML2
ZNF165 HYAL3 CHGB METTL13 WDR48 ZKSCAN8 NKD1 GNB1L BRD4 LITAF ATL2 QRSL1 CROCC LEPR ZMAT3 SMG9 ZNF70 SPDYE10 DUSP10 PSAP ACBD7 HAP1 VAMP5 FBXO4 NAA60
GBF1 CHCHD1 EPSTI1 ZUP1 ZCCHC7 ATP6V0B INTS5
